MOB1B
Homo sapiens, CM4AI KOLF21J CRISPRi Gene Perturbation Atlas, Harmonizome

Up-regulated genes (253):
ABCA10, ABCC2, ABCG5, ACOD1, ADAM18, ADAP1, ADCY9, AK9, AKR1C2, ALAS2, AMH, ANGPTL1, ANLN, APOC2, ARFGEF3, ASB2, ASCL3, ASMTL, ASPA, ATL3, ATOH1, ATP1B2, ATP5MGL, ATP6V0A4, B3GNT9,
BCAR3, BEAN1, BGLAP, BHLHA9, BMERB1, BRICD5, BTG2, BTNL8, C1QTNF9, C7orf33, CAMTA2, CBLN3, CCDC138, CCN3, CD109, CD34, CD37, CD5, CEBPA, CFAP141, CFAP44, CHN1, CHRNB2, CIITA, CISH,
CKM, CLDN16, CLDN4, CLDN5, CMTM2, CNGA4, COA1, CRIP1, CRYBB1, CTXND1, CYP3A4, CYTH3, DENR, DEPP1, DLX4, DMRT1, DNAAF19, DPYSL4, DRC1, DUSP10, EBF3, EFCAB3, EIF3H, ELFN2, ELOA2,
ENTPD3, ERICH6B, ERVV-1, F11, F2RL2, FAM110D, FAM117B, FAM163A, FAM240A, FBP1, FGF16, FHAD1, FNDC11, FOXD4L5, FOXJ1, FPR2, GAREM1, GASK1B, GCKR, GDF7, GFY, GINS4, GJB5, GPAT3, H4C6,
HAL, HDAC11, HEPACAM, HMGCS2, HOPX, HS3ST1, HSD11B1, HSD17B13, HSF5, HTRA3, HYAL2, IL27, IL36R, IQCC, IRF8, ITGB7, ITIH6, KCNJ15, KCNK6, KIAA0825, KIAA1671, KLHL35, KLHL36, KNTC1, KRT72,
KRT86, KRTAP13-4, KRTAP5-7, KTN1, LAMP5, LOXL4, LRSAM1, LSMEM1, MAGEB17, MAPK8IP3, MAPKBP1, MATK, MDFIC2, MED9, MIXL1, MLIP, MRO, MSC, MTMR11, MTRR, MYL4, MYO5C, NCEH1, NLRP9, NPIPA8,
NPIPB15, NR5A1, OR10A2, OR9H1, OSBPL11, OTP, OVGP1, OVOL3, PAM, PCDHB8, PCDHGB3, PCED1B, PDE7B, PECAM1, PFKFB1, PGAM2, PIGZ, PIK3C2G, PIK3R6, PLIN1, PNLIPRP2, PNMA8C, PPP1R3A, PQBP1, PRAP1,
PTGER3, PTGS2, PXDC1, RAB40AL, RASSF8, RBP2, RECQL4, RGS11, RGS12, RNF17, RPN2, RTN4RL1, S100A14, SAPCD1, SCN10A, SDHD, SDR16C5, SGCG, SIM2, SIRPD, SLC12A3, SLC12A5, SLC13A5, SLC22A7, SLC2A7,
SLC6A18, SLC6A19, SLCO1C1, SMIM17, SMPX, SPATS1, SPDYE12, SPINK7, SPMIP11, SS18L1, STAM, STAU1, STRA8, SULT1C4, SULT6B1, SYCP2, TAL2, TAPBPL, TAS2R19, TAS2R31, TBC1D10C, TBXA2R, TCP11X2, TEKT1, TEKT2,
TENT2, THPO, TMEM121, TMEM132E, TMEM179, TMEM233, TMEM245, TMEM61, TMOD4, TNFRSF13C, TP53INP1, TRIM52, TSKU, TSPAN10, TSSK1B, TUNAR, TWIST2, UPK3B, UPK3BL2, VWC2L, WDPCP, WFDC1, WIF1, XKR3, YIPF7,
ZBTB42, ZNF442, ZSCAN16
